Organism: Homo sapiens
Source: Enrichr library LINCS L1000 CRISPR KO Consensus Sigs
Set type: genes differentially expressed after knockdown, knockout, mutation or overexpression of the named gene
Resource: https://maayanlab.cloud/sigcom-lincs/#/Download

Up-regulated or higher (244):
PHACTR1, ARSJ, ZNF395, STYXL1, PPP1R15A, CA12, TALDO1, FST, NQO1, RIPK4, RAB25, GADD45A, KRT13, ATF4, LAT2, GLDC, PTK2B, INAVA, PXDN, GM2A, PLBD1, SH3TC1, MYB, GALNT14, SFRP4,
TM4SF1, LCN2, HTRA1, LAMB3, CEACAM6, PKM, RAB5IF, HSPA1A, CYP4B1, NYNRIN, CD7, RFTN1, PNMA8A, F2RL1, DNAJB1, EFEMP1, LY96, KRTAP1-1, AK4, FKBP1A, BCL3, FOLR1, SERINC3, HOMER3, CRIPT,
UBE2L6, ZPR1, GPR137B, RGS20, HDAC9, CD9, KIF1C, MAL, RABAC1, SPRR2B, OSBPL9, PHLDA1, TUFT1, INPP4B, WFDC2, NPR3, NT5E, CDKN1A, IL1B, GSDME, ENC1, KRT19, EHD1, RTN3, DDIT4,
CRYAB, RIT1, EGR2, MBOAT7, NREP, PLAUR, INHBA, CCDC6, GSTM3, VPREB1, RALA, IL1RN, MAP1LC3B, CD59, DIRAS3, VTCN1, PFKP, TREM1, EFHD1, ATP6V0E1, CCL20, YPEL5, AICDA, FLG, ZBED2,
NDP, LASP1, FAIM, OXTR, WT1, AAMDC, CTSD, ARHGEF28, ALDH3B1, CHIC2, CD79B, TFPI2, LTBP2, MICA, ECM1, KLF10, AUTS2, SLC16A4, DOK5, CSNK2B, MVP, SIRPA, ELF3, CALB1, SLC7A11,
CXCL8, SLC2A3, S100A11, FOS, FOXG1, SSBP2, TPM4, CTNND1, TNFSF4, BCAM, STC2, ARMCX2, SQSTM1, HK2, S100A10, TNFRSF10B, GRN, GOLT1B, KRT15, IGLL1, SCGB2A1, BIK, COG7, CTSZ, BASP1,
TNIP1, GSTP1, FRMD4B, ARHGAP22, WASHC4, BBOX1, HSPH1, TICAM1, CEBPG, KRT14, CLTB, RCBTB2, ATF3, CD1B, ANXA11, EDN1, CLDN7, GALNT1, ARL4C, TACSTD2, CEMIP, NRIP3, TUBA4A, CD22, HAL,
KLK11, NLRP2, BCL6, SLPI, RELA, SLC29A3, KL, AQP3, BAMBI, CLDN10, MGAM, TCP11L1, UCHL1, IFNAR1, ADO, NRBF2, SPRR3, DEPP1, SCEL, GALNT7, PHLDA2, GADD45B, VDAC2, NRG1, CHST1,
GPRC5A, BPGM, SERPINB2, BCAT1, STX6, CNOT4, POLD4, IL33R, PLIN3, IPO13, PEG10, DEFB1, MAP9, MAFF, NUDT9, FOXC1, SGCE, NEU1, BST1, THBS2, SHROOM2, PFKFB3, SORT1, KYNU, RGCC,
TCL1A, SGK1, KLK10, ACVR2A, PTPRK, RASAL2, GATA6, HS2ST1, AOC1, DNTT, VAT1, PTHLH, PTX3, KCNJ15, LAMC2, FOSL2, LEFTY1, PSEN1, VNN1

Down-regulated or lower (245):
A2M, AADAC, ABCA8, ACAT1, ACKR3, ACSL5, ACTC1, ADAMDEC1, ADAT1, ADH1B, ALDH1A1, ALDH1B1, ARHGAP29, ARPP19, ASPN, BEX1, BMI1, BMP4, BTBD3, C1QA, C1QB, C1R, C1S, CA2, CADPS2,
CALML5, CAV1, CCL19, CCL21, CCL8, CCND1, CCR2, CD163, CD36, CDC20, CDC42EP4, CDKN2C, CDKN3, CDS1, CES3, CFD, CHGA, CHN1, CHRDL1, CILP, CLIC2, CLU, CNN3, COL15A1, COL6A2,
CPA3, CSF2RB, CSGALNACT1, CXCL10, CXCL11, CXCL12, CXCL13, CXCL14, CXCL9, CYP3A4, DCLK1, DES, DIO2, DLD, DNAJA3, DPT, DST, DUT, ECI1, EEF1A2, ELP1, ENPEP, ENPP2, F13A1, FABP4,
FADS2, FANCI, FBLN2, FCER1A, FGF13, FGFR1, FGL2, FHL1, FIS1, FOXF1, FRZB, FSTL1, FUBP1, FZD6, GAS1, GATM, GCH1, GLTP, GNA11, GNG10, GNG12, GOLM1, GPD1L, GPM6B, GREM1,
GRIA2, GZMA, HBB, HELLS, HERPUD1, HHEX, HLA-DOB, HLA-DPB1, HOXA5, HOXC6, HSPB1, HSPB8, ICMT, ID2, IGF1, IGFBP5, IL10RA, IL13RA2, INPP4A, INSR, IRF8, ISCA1, ITGA6, ITGA7, JCHAIN,
KANK2, KHK, KIF20A, LAMA4, LONP2, LSM5, LUC7L3, LUM, LXN, LY6E, LYZ, MELK, MERTK, METRN, MFAP4, MGP, MGST2, MS4A4A, MS4A6A, MSX1, MTUS1, NAAA, NAE1, NFATC3, NFIB,
NID1, NNMT, NPTX2, NTS, OIP5, OLFM1, OPHN1, P2RY14, P4HB, PBX1, PCK1, PCLAF, PCSK1, PDE4B, PDLIM3, PLA2G2A, PLAC8, PLEK, PLN, PMP22, PNISR, POLE2, PPA2, PRC1, PRDX2,
PRIM1, PRKCB, PRKDC, PROM1, PRR11, PTCH1, PTPRN2, RARRES1, RASA4, RCAN2, REEP1, RELN, REV3L, RGS1, RGS5, RHOBTB3, RPL10, RPS6KA5, RTN1, RUFY2, RUFY3, SAMSN1, SCD, SCD5, SDC3,
SELENOP, SERPINB9, SERPINF1, SERPING1, SFN, SFRP1, SLC16A1, SLC26A2, SLC2A4RG, SLC5A6, SLC6A8, SMTN, SORBS1, SPARCL1, STK10, STOM, SUB1, SUCLG2, SYNM, TBC1D9, TBX3, TENT5C, TFF1, TFR2, TGFB1I1,
TIMM17B, TMEM158, TMEM176B, TMSB15A, TMT1A, TNC, TNNI2, TOM1L1, TPBG, TSPAN13, TSPAN7, TXLNA, TXNIP, VAMP1, WSB1, XRCC2, ZBTB18, ZBTB20, ZNF160, ZNF721

Gene set: BCL2L11
